Set: IL1RAPL2
Species: Homo sapiens
Database: Harmonizome dataset LINCS L1000 CMAP CRISPR Knockout Consensus Signatures
Description: interleukin 1 receptor accessory protein like 2 (NCBI Entrez Gene Database, 26280)
Link: https://ncbi.nlm.nih.gov/gene/26280
Set type: gene perturbation
Association: gene-gene associations by differential expression of gene A following perturbation of gene B
Measurement: gene expression by L1000 assay

Increased expression (250):
WDR7, SIRT3, KRT17, KRT14, TM4SF1, MET, HSPA1A, TNS3, GNAS, AMDHD2, DAPK1, DNAJA3, KRT7, PLAAT3, DPP4, FN1, PPL, SERPINB5, INHBB, PKD1P1, SIK1, CP, EFNA1, NPIPA1, TGM2,
NNMT, PLXND1, CD163, SLPI, EMP1, PXDC1, ANO1, SMAD7, DEPP1, SOX9, ASPN, NARS1, CX3CL1, AMOTL2, ZFHX4, PEG10, MT1M, PFKFB3, TIMP3, RGS5, TFPI2, MMP1, TXNL1, VPS4B, CFB,
MYC, SEC14L1, KLK5, ABAT, SNRNP70, AQP1, LAMB3, SLC1A3, RBPMS, MTUS1, CCL2, PILRB, LIMS1, MXRA5, NCOR2, DRAM1, HMOX1, AHNAK2, KRT5, MYH10, CCL18, SRC, ARHGEF7, CCL8, CHST15,
FBLN2, MBD2, WNK1, HSPA6, C1QB, DNAJB2, CD93, TNK2, MFAP5, TCIRG1, RGCC, KIF13B, NFATC1, TNFSF10, GADD45A, PDGFD, POU2AF1, GREM1, PGGHG, NPC1, CDK5RAP3, PPFIA1, FABP4, A2M, SH3BP4,
LRRFIP1, NEAT1, TM4SF4, EZR, ANPEP, ELK3, TCF4, ADM, COL6A2, DUSP7, MYRF, CTSZ, GUCY1A1, VEGFA, BGN, GPC4, ITSN2, PCOLCE, ST6GAL1, HMGN3, RBFA, CEBPB, HERC2, HLA-DQA1, DOCK9,
LAMA5, EIF5B, PLK1, PMP22, UBR4, TGFB1I1, BRD4, WBP4, TPM2, MGRN1, AP3D1, WDR19, TBC1D8, GSDME, VAMP1, SULT1A1, FOXD1, KRT16, AP2A2, AKAP9, TAOK3, MGLL, INHBA, PXDN, MSN,
PLK2, MS4A4A, IGF2R, CHD4, ABCC1, HERC1, KLF13, SIGLEC15, KRT15, PPP1R15A, ERG, SETBP1, MCM2, GAS6, MAFB, SWAP70, JPT2, CCDC86, MMP13, SPRY1, NPY1R, SLC66A2, CDIPT, DTX4, CCN2,
SDC3, GRK5, SLC30A1, PTBP1, SASH1, MYOF, OAS3, ADCY9, EGFL6, ANKRD11, MNT, SUSD6, STX4, ZCCHC2, SLC20A1, SPRY4, MPDZ, COL11A1, SC5D, MALL, EML3, ATP9A, ETS2, SMAD3, MAN2C1,
PLCXD1, MN1, GUSB, SMC1A, GRP, COL5A2, EIF6, POLR2D, AUH, PCDH17, GOLGA8A, RBM47, ZNF532, MAT2A, CASP10, ABHD3, YBX3, AGAP1, IRAK1, SS18L1, PLXNB2, COL7A1, COL1A1, TPP1, ARMCX3,
DYNLL1, SIK3, FLT1, MAPK8IP3, PIK3C2A, OLFML2A, CCNL2, SYNE3, LDOC1, FARP1, MAP7D1, MYO5C, BMERB1, TENM3, TWIST1, FAM193A, PDE4A, KDSR, PRKD2, PDPK1, SIRPA, TYMP, OSBPL3, LAMP1, SPP1

Decreased expression (250):
NFATC3 HBB LYZ CSTA S100P PRDX2 TXNIP ANO10 CCL20 NTS PTGER4 SERPINE2 ALOX5AP MAL GCA IKBKE TFF3 PCSK1 RNASE2 CHEK2 PHLDA1 DHRS2 KRT20 CST7 CCL5
CEP15 FABP1 PRUNE2 ERAP2 GPX2 CXCL12 MS4A3 GPM6A PAK1 MGAM HSD11B2 GALNT12 CD2 MARCKS ALCAM ATP8A1 CD48 CLU FGF13 SKIC8 IKZF1 CPVL CLCA1 RRS1 ELANE
TMEM158 DEFA5 TCEAL1 CD3D CTSG CRISP3 LGALS13 CDC42EP3 NR2F2 KRT19 FCN1 GUCY2C RPA3 FAR2 PTPN22 S100A12 CXCL8 NREP EPCAM GATA6 DEFA4 ZNF652 CEACAM6 ARHGAP15 DLK1
GYPC FABP6 CDC42 CCR7 ITK CD3E AOC1 LCN2 ITM2A PPM1H CLC SNCA BEX1 AK4 SSBP2 STXBP2 COQ8A FXYD3 CEACAM8 ODC1 NAV3 C7 DAZAP2 PADI2 TMEM14B
SELENBP1 ARID4A CST3 KLRB1 GRIA2 BPI SLC4A1 SLC3A1 ATP10B ENC1 SSX2IP RNASE3 EPHB2 SH3YL1 ATP8B4 WIF1 NQO1 LEFTY1 RPL36 PRKACB LY75 CEMIP PDIA3 PTTG1 MMP8
ALDH1A2 PKIA JARID2 ALDH3B2 PLEKHB1 POLE2 SET SCAMP1 OLFM4 RUBCNL RNASET2 UQCR10 GATM GASK1B TM9SF3 AOX1 GPR65 RNASE6 GLIPR1 PPP2R3C TCN1 LTB ANK2 NAP1L1 BIRC3
FABP7 GINS2 HLA-F-AS1 AFP ABHD5 DACH1 TOX3 PPP3CB FYB1 S100A9 CCNA2 PRKCQ ATXN1 ACSL5 GPR183 CYP4F3 NFASC ADAT1 MRS2 DES RNF125 DLGAP5 BCL2A1 PGAM1 ACTR2
ZBTB38 CSRP3 PCYOX1L DEFA6 RIOX2 PIGC GPR18 IL7R CD69 IL2RG TCF21 PIP5K1B HEPH ESRP2 CALB1 TRMT2B LCK CHGB RAD23B EDEM3 GCH1 RNF167 PCCA DPEP1 TLR4
PARM1 ACE2 FERMT1 TMX4 SVIL CCNB1IP1 DCXR PTPRN2 THOC7 ITPR1 CBR3 TSPAN6 PAH MAD2L1 PEG3 CCNG1 TKTL1 PCP4 UBE2E1 FAM162A S100A8 EIF4E EXOC5 CRABP1 CKAP4
BCL11A LCP2 GGH AHSP OAT RHOBTB3 LAPTM4B CANX KAT2B AMD1 OLFM1 C9orf40 SGPP1 CXCR4 FBXL5 ADSL WT1 B3GNT1 NEUROD1 RPS5 YEATS4 XK AKR7A2 UGT2B17 ARPC5
